# Adenine_NCI-H23

Organism: Homo sapiens
Source: Harmonizome dataset Tahoe Therapeutics Tahoe 100M Perturbation Atlas
Set type: drug perturbation
Association: gene-drug perturbation associations by differential expression of gene following drug perturbation
Measurement: gene expression by RNA-seq

Adenine perturbation in NCI-H23 cell line (Tahoe Therapeutics)

Increased expression (100):
- AKAP12 (A-kinase anchoring protein 12)
- ITPR2 (inositol 1,4,5-trisphosphate receptor type 2)
- THSD4 (thrombospondin type 1 domain containing 4)
- GRAMD1B (GRAM domain containing 1B)
- MCL1 (MCL1 apoptosis regulator, BCL2 family member)
- PDE10A (phosphodiesterase 10A)
- ERO1A (endoplasmic reticulum oxidoreductase 1 alpha)
- POTEF (POTE ankyrin domain family member F)
- AGAP1 (ArfGAP with GTPase domain, ankyrin repeat and PH domain 1)
- IMMP2L (inner mitochondrial membrane peptidase subunit 2)
- AFF3 (ALF transcription elongation factor 3)
- DOCK5 (dedicator of cytokinesis 5)
- ATP11A (ATPase phospholipid transporting 11A)
- SMAD3 (SMAD family member 3)
- FMNL2 (formin like 2)
- PDE4D (phosphodiesterase 4D)
- GBE1 (1,4-alpha-glucan branching enzyme 1)
- SHANK2 (SH3 and multiple ankyrin repeat domains 2)
- EEF2 (eukaryotic translation elongation factor 2)
- PTPRN2 (protein tyrosine phosphatase receptor type N2)
- ERRFI1 (ERBB receptor feedback inhibitor 1)
- KCNMA1 (potassium calcium-activated channel subfamily M alpha 1)
- ZCCHC7 (zinc finger CCHC-type containing 7)
- PRKCE (protein kinase C epsilon)
- COPA (coat protein complex I subunit alpha)
- IGF1R (insulin like growth factor 1 receptor)
- EIF4G3 (eukaryotic translation initiation factor 4 gamma 3)
- PITPNC1 (phosphatidylinositol transfer protein cytoplasmic 1)
- EEF1A1 (eukaryotic translation elongation factor 1 alpha 1)
- EPAS1 (endothelial PAS domain protein 1)
- OSMR (oncostatin M receptor)
- TANC2 (tetratricopeptide repeat, ankyrin repeat and coiled-coil containing 2)
- CSGALNACT1 (chondroitin sulfate N-acetylgalactosaminyltransferase 1)
- HIVEP2 (HIVEP zinc finger 2)
- EXOC4 (exocyst complex component 4)
- MACF1 (microtubule actin crosslinking factor 1)
- EGFR (epidermal growth factor receptor)
- UBAP2L (ubiquitin associated protein 2 like)
- SHB (SH2 domain containing adaptor protein B)
- YAP1 (Yes1 associated transcriptional regulator)
- ATXN1 (ataxin 1)
- ERC1 (ELKS/RAB6-interacting/CAST family member 1)
- P4HB (prolyl 4-hydroxylase subunit beta)
- SHC1 (SHC adaptor protein 1)
- MDGA2 (MAM domain containing glycosylphosphatidylinositol anchor 2)
- WWOX (WW domain containing oxidoreductase)
- RNF213 (ring finger protein 213)
- LPP (LIM domain containing preferred translocation partner in lipoma)
- RABGAP1L (RAB GTPase activating protein 1 like)
- RAD51B (RAD51 paralog B)
- HMGA2 (high mobility group AT-hook 2)
- PLEC (plectin)
- ATP13A3 (ATPase 13A3)
- RERE (arginine-glutamic acid dipeptide repeats)
- PRELID2 (PRELI domain containing 2)
- PDLIM5 (PDZ and LIM domain 5)
- ANKRD36 (ankyrin repeat domain 36)
- OGT (O-linked N-acetylglucosamine (GlcNAc) transferase)
- VMP1 (vacuole membrane protein 1)
- FNDC3B (fibronectin type III domain containing 3B)
- MYH9 (myosin heavy chain 9)
- PYGL (glycogen phosphorylase L)
- ACTN1 (actinin alpha 1)
- LOXL2 (lysyl oxidase like 2)
- SND1 (staphylococcal nuclease and tudor domain containing 1)
- PTK2 (protein tyrosine kinase 2)
- ITGB1 (integrin subunit beta 1)
- HDAC4 (histone deacetylase 4)
- ANO6 (anoctamin 6)
- NHS (NHS actin remodeling regulator)
- MTHFD1L (methylenetetrahydrofolate dehydrogenase (NADP+ dependent) 1 like)
- INTS1 (integrator complex subunit 1)
- UBR4 (ubiquitin protein ligase E3 component n-recognin 4)
- SCD (stearoyl-CoA desaturase)
- SEMA3C (semaphorin 3C)
- DPYSL2 (dihydropyrimidinase like 2)
- CCNL1 (cyclin L1)
- DOCK1 (dedicator of cytokinesis 1)
- TPM3 (tropomyosin 3)
- AEBP2 (AE binding protein 2)
- PDE4B (phosphodiesterase 4B)
- FTH1 (ferritin heavy chain 1)
- SVIL (supervillin)
- AGRN (agrin)
- EXT1 (exostosin glycosyltransferase 1)
- SLC2A3 (solute carrier family 2 member 3)
- SMURF2 (SMAD specific E3 ubiquitin protein ligase 2)
- SAMD4A (sterile alpha motif domain containing 4A)
- NTSR1 (neurotensin receptor 1)
- BNIP3L (BCL2 interacting protein 3 like)
- PHF21A (PHD finger protein 21A)
- KIRREL1 (kirre like nephrin family adhesion molecule 1)
- FOS (Fos proto-oncogene, AP-1 transcription factor subunit)
- ZYX (zyxin)
- INTS3 (integrator complex subunit 3)
- NCOR2 (nuclear receptor corepressor 2)
- TBC1D22A (TBC1 domain family member 22A)
- CEP250 (centrosomal protein 250)
- R3HDM2 (R3H domain containing 2)
- FLNA (filamin A)

Decreased expression (100):
GAPDH, TFPI2, PTMA, TMSB10, HSP90AB1, VIM, CALM2, RPS21, NPM1, RPS3, KTN1, TXNRD1, RPS8, RPL12, NIPBL, HSP90AA1, RPL26, RPL37A, PABPC1, TOP2A, MYL12B, TPI1, TPT1, RPL19, HSP90B1,
NUCKS1, RPL11, RPL23, RPL38, RPL35A, RPL37, RPS15, RPS19, RTN4, RPS29, RPLP1, SMC4, MT2A, KDM3A, RPLP2, RPLP0, PHIP, RPS12, SEPTIN7, RPS6, RPS27, HSPA5, RPS2, PRRC2C, EIF5B,
TAX1BP1, PFN1, RPS27A, XPO1, NAP1L1, HSPD1, RPL5, YWHAB, RPL31, MKI67, RPL9, EIF1, RPL32, RPL34, CENPF, RPL36, HNRNPU, ARL6IP1, ANKRD12, ACTR2, RPS24, RPS10, FTL, RPL8, RB1CC1,
GNAS, CAPZA1, RACK1, S100A10, FBXO11, RPS25, SGO2, RPL36A, TUBA1B, NACA, CAVIN1, GOLGA4, WSB1, ZFR, RPS13, H3-3B, MYL12A, KIF5B, CCND2, TPX2, SET, CSDE1, S100A11, RPL17-C18orf32, SRP72
